# NUTF2

Organism: Homo sapiens
Source: CM4AI KOLF21J CRISPRi Gene Perturbation Atlas, Harmonizome

Up-regulated genes (305):
AATF ACAN ACRV1 ACTG2 ADAM12 ADAM21 ADAP1 ADGRL1 ADH6 ADIRF AGT AHNAK AK8 AKAP6 ALDH1A3 ALDH1L1 ALG1L2 ANAPC2 ANKRD17 ANO3 ANXA7 APOBEC3F APOBEC3H ARG1 ARHGAP40
ASCL2 ASPDH ASPG ATE1 ATP1B1 ATP2B3 AVPI1 BATF3 BMF C1orf74 C8orf48 CACNA2D2 CACNA2D4 CACTIN CAMK2A CCDC142 CCDC158 CCDC68 CCDC71 CCDC92 CCL2 CCNE2 CCNP CD200R1L CDCP2
CDS1 CFAP141 CFAP61 CGB7 CHGB CHM CKM CLBA1 CLDN14 CLEC19A CMKLR2 CNTN5 COA8 CORIN CPB2 CPLANE2 CPXM1 CRB3 CREBRF CREG1 CRHR1 CSDC2 CXCL14 CYP2C19 CYP2C8
DCLK3 DENND2D DIO3 DKK2 DKKL1 DNAAF11 DNAAF3 DNAH12 DRC3 EBLN2 EFS ELAPOR1 EMILIN2 ETF1 EVI2A EXTL1 F3 FAM131A FAM133A FAM168A FAM216A FAM86B2 FCGR2A FGF1 FGF4
FGFR4 FLCN FRAT1 FZD8 GABRR2 GAD1 GDF7 GDNF GDPD5 GLB1L3 GLI3 GPR78 GRAP2 H2BC1 H2BC10 HBA2 HBEGF HCN3 HDGF HEPHL1 HPD HTR1D IBTK IHO1 IL2RB
INSL3 IRX3 ISG20 ITGA10 ITPKB JHY KCNA6 KCND3 KDR KHDC1 KIAA0232 KLC3 KLF17 KLHL17 KLHL31 KLK4 KLLN LCA5 LDLRAD1 LEF1 LGALS3 LIX1 LMNTD1 LONRF2 LRRC38
LRRC39 LYRM1 MAP1A MAPRE3 MATCAP2 MBNL3 MCOLN3 MCRIP1 MESP2 METTL24 MICOS10-NBL1 MMP21 MMP9 MRGPRF MROH6 MUC12 MUC6 MYCT1 MYO15A MYOZ1 MYT1L NDRG2 NHERF4 NOTO NPIPB2
NPIPB4 NR4A3 NRIP2 NRP1 NTSR1 NWD2 ODAD1 ODAD4 OPLAH OR52A1 OSGIN1 OVCH2 OXER1 P2RX3 P2RY11 PACRG PAQR4 PCDHA4 PCDHGB7 PCSK1N PDPN PGLYRP1 PGM5 PI16 PIGN
PIGQ PKLR PLAC8L1 PLCB2 PLVAP PM20D2 PNPLA5 POU3F4 POU5F2 PPP1R36 PREP PRICKLE3 PROZ PRSS27 PRSS41 PTGDR PUM2 PYY RAB14 RAB1A RAD54B RASD2 RFPL2 RGPD3 RHBDF1
RHOB RIBC2 RNASEL RNF112 RNF113B ROCK2 RPGRIP1 RPUSD1 RRAGD SCFD1 SDK2 SEC14L4 SEPTIN10 SERPINA5 SERPINB2 SHC4 SLC15A5 SLC16A11 SLC22A6 SLC2A4 SLC35G2 SLC46A3 SLC5A2 SLC6A1 SLC71A2
SLC8A3 SMIM18 SMOC1 SMPD2 SMPDL3A SOX21 SOX30 SP7 SPACA3 SPATS1 SPDYE16 SPDYE17 SPN SPOP SSUH2 STAT4 STAT5A STRIT1 SUN3 SV2C SYPL2 SYT15B TACSTD2 TAF11 TBX22
TDRD6 TH TIGD6 TMEM204 TMEM225B TMEM253 TMEM39A TRIM37 TRIM47 TRPM1 TSHR TTC9B TUBA4B TUT4 UBE2D4 UNKL VARS2 VIT VSTM2B WNT3 WNT3A XTBD1 YOD1 ZFP92 ZNF177
ZNF567 ZNF582 ZNF585B ZNF723 ZNF79
